BRD-K18724229_-666_A549_6.0_h_10.0_um
Homo sapiens, Harmonizome dataset LINCS L1000 CMAP Signatures of Differentially Expressed Genes for Small Molecules

Set type: small molecule perturbation
Association: gene-small molecule associations by differential expression of gene following small molecule perturbation
Measurement: gene expression by L1000 assay

Increased expression (98):
- 1060P11.3
- ABCA8 (ATP binding cassette subfamily A member 8)
- ABHD4 (abhydrolase domain containing 4, N-acyl phospholipase B)
- ADD3 (adducin 3)
- ADIPOQ (adiponectin, C1Q and collagen domain containing)
- AKT3 (AKT serine/threonine kinase 3)
- ALDH1A3 (aldehyde dehydrogenase 1 family member A3)
- ALDOB (aldolase, fructose-bisphosphate B)
- ANPEP (alanyl aminopeptidase, membrane)
- APLP2 (amyloid beta precursor like protein 2)
- AREG (amphiregulin)
- ATP10D (ATPase phospholipid transporting 10D (putative))
- BLNK (B cell linker)
- BTG3 (BTG anti-proliferation factor 3)
- CCND2 (cyclin D2)
- CCNG1 (cyclin G1)
- CCP110 (centriolar coiled-coil protein 110)
- CD36 (CD36 molecule (CD36 blood group))
- CD93 (CD93 molecule)
- CDC42EP3 (CDC42 effector protein 3)
- CDKN1A (cyclin dependent kinase inhibitor 1A)
- CES2 (carboxylesterase 2)
- CKM (creatine kinase, M-type)
- CRYBG1 (crystallin beta-gamma domain containing 1)
- CSNK2A2 (casein kinase 2 alpha 2)
- CSRP2 (cysteine and glycine rich protein 2)
- DCHS1 (dachsous cadherin-related 1)
- DCN (decorin)
- DDB2 (damage specific DNA binding protein 2)
- DEPTOR (DEP domain containing MTOR interacting protein)
- DUSP6 (dual specificity phosphatase 6)
- FABP4 (fatty acid binding protein 4)
- FAS (Fas cell surface death receptor)
- FBLN1 (fibulin 1)
- FBXL12 (F-box and leucine rich repeat protein 12)
- FDX1 (ferredoxin 1)
- FEZ1 (fasciculation and elongation protein zeta 1)
- FHL1 (four and a half LIM domains 1)
- FILIP1L (filamin A interacting protein 1 like)
- FLRT3 (fibronectin leucine rich transmembrane protein 3)
- FN1 (fibronectin 1)
- FOLR1 (folate receptor alpha)
- FZD7 (frizzled class receptor 7)
- G0S2 (G0/G1 switch 2)
- GADD45A (growth arrest and DNA damage inducible alpha)
- GATA6 (GATA binding protein 6)
- GSN (gelsolin)
- HES1 (hes family bHLH transcription factor 1)
- HSBP1 (heat shock factor binding protein 1)
- HSDL2 (hydroxysteroid dehydrogenase like 2)
- INSIG1 (insulin induced gene 1)
- IRS2 (insulin receptor substrate 2)
- KCTD12 (potassium channel tetramerization domain containing 12)
- KLF11 (KLF transcription factor 11)
- KRT14 (keratin 14)
- KRT5 (keratin 5)
- LAMB1 (laminin subunit beta 1)
- LDB3 (LIM domain binding 3)
- LIMA1 (LIM domain and actin binding 1)
- MAFF (MAF bZIP transcription factor F)
- MTUS1 (microtubule associated scaffold protein 1)
- MYO6 (myosin VI)
- NAP1L1 (nucleosome assembly protein 1 like 1)
- NFIB (nuclear factor I B)
- NXN (nucleoredoxin)
- PBX3 (PBX homeobox 3)
- PDCD4 (programmed cell death 4)
- PECAM1 (platelet and endothelial cell adhesion molecule 1)
- PEG10 (paternally expressed 10)
- PEG3 (paternally expressed 3)
- PELI1 (pellino E3 ubiquitin protein ligase 1)
- PLS1 (plastin 1)
- PLXNB2 (plexin B2)
- PNMA8A (PNMA family member 8A)
- PTGIS (prostaglandin I2 synthase)
- RPS27L (ribosomal protein S27 like)
- SC5D (sterol-C5-desaturase)
- SCARB2 (scavenger receptor class B member 2)
- SCGB2A2 (secretoglobin family 2A member 2)
- SCPEP1 (serine carboxypeptidase 1)
- SERPINB6 (serpin family B member 6)
- SESN1 (sestrin 1)
- SFRP1 (secreted frizzled related protein 1)
- SGCE (sarcoglycan epsilon)
- SH3GLB1 (SH3 domain containing GRB2 like, endophilin B1)
- SRPX (sushi repeat containing protein X-linked)
- STS (steroid sulfatase)
- TGFBR2 (transforming growth factor beta receptor 2)
- TIGAR (TP53 induced glycolysis regulatory phosphatase)
- TIPARP (TCDD inducible poly(ADP-ribose) polymerase)
- TKTL1 (transketolase like 1)
- TMPRSS2 (transmembrane serine protease 2)
- TNFRSF10B (TNF receptor superfamily member 10b)
- TOB1 (transducer of ERBB2, 1)
- TUBB2A (tubulin beta 2A class IIa)
- XIST (X inactive specific transcript)
- XPNPEP1 (X-prolyl aminopeptidase 1)
- YPEL5 (yippee like 5)

Decreased expression (52):
AKR1C1, AMDHD2, AUTS2, CCL2, CDH2, CEACAM6, CFI, CHI3L2, CHMP4A, COMP, CXCL8, DDX3Y, EIF1AY, EIF4A1, EMG1, ENO1, EPHB2, FBXO11, FKBP11, GABPB1, GCLM, IGHD, IGL, IGLV2-23, JPT2,
KCNS3, KDM5D, KRT19, LOC100505650, LPCAT1, LYZ, MLPH, MRPS30, MSX1, MYC, NUP62, PCSK1, POLG2, POU2AF1, PUS7, RNASET2, RPIA, RPS4Y1, SFN, SLC16A3, SLPI, STC2, TGFBI, TMEM14A, TRIP13,
TSEN2, UCHL1
